LJP006 BT20 24H-AZD-5438-0.12
Homo sapiens, Enrichr library LINCS L1000 Chem Pert

Set type: genes differentially expressed after treatment with a drug or compound
Resource: https://clue.io/

Up-regulated or higher (44):
- TGFBR2 (transforming growth factor beta receptor 2)
- F2RL1 (F2R like trypsin receptor 1)
- SLC38A1 (solute carrier family 38 member 1)
- MMP7 (matrix metallopeptidase 7)
- AKR1C3 (aldo-keto reductase family 1 member C3)
- SPAG1 (sperm associated antigen 1)
- CLGN (calmegin)
- FASTKD1 (FASTK mitochondrial RNA regulator 1)
- STEAP1 (STEAP family member 1)
- CYBA (cytochrome b-245 alpha chain)
- MBOAT7 (membrane bound acylglycerophosphatidylinositol O-acyltransferase MBOAT7)
- PPIF (peptidylprolyl isomerase F)
- URI1 (URI1 prefoldin like chaperone)
- SLC39A8 (solute carrier family 39 member 8)
- GPI (glucose-6-phosphate isomerase)
- QPCT (glutaminyl-peptide cyclotransferase)
- ERAP2 (endoplasmic reticulum aminopeptidase 2)
- CXCL5 (C-X-C motif chemokine ligand 5)
- EMX2 (empty spiracles homeobox 2)
- CXCL1 (C-X-C motif chemokine ligand 1)
- GUSBP3 (GUSB pseudogene 3)
- GULP1 (GULP PTB domain containing engulfment adaptor 1)
- SCGB2A1 (secretoglobin family 2A member 1)
- IGFBP2 (insulin like growth factor binding protein 2)
- TPD52 (tumor protein D52)
- GASK1B (golgi associated kinase 1B)
- ELOVL6 (ELOVL fatty acid elongase 6)
- CLEC2B (C-type lectin domain family 2 member B)
- ALOX5AP (arachidonate 5-lipoxygenase activating protein)
- MALL (mal, T cell differentiation protein like)
- KAZN (kazrin, periplakin interacting protein)
- AKR1C2 (aldo-keto reductase family 1 member C2)
- TMEM47 (transmembrane protein 47)
- MUC16 (mucin 16, cell surface associated)
- LAPTM4B (lysosomal protein transmembrane 4 beta)
- SEMA6A (semaphorin 6A)
- ABLIM1 (actin binding LIM protein 1)
- S100P (S100 calcium binding protein P)
- CLEC3B (C-type lectin domain family 3 member B)
- SLPI (secretory leukocyte peptidase inhibitor)
- ENPP4 (ectonucleotide pyrophosphatase/phosphodiesterase 4)
- TSPAN12 (tetraspanin 12)
- PGM1 (phosphoglucomutase 1)
- MAL (mal, T cell differentiation protein (MAL blood group))

Down-regulated or lower (38):
ACTG2, APOBEC3B, AZGP1, C2CD5, CCNI, CD200, CDKN1C, CLTB, COL4A5, CSRP1, CXCL2, DKK3, DMD, EFEMP1, GADD45B, GNAS, HLA-DQA1, IGFBP5, IGHM, IGKC, IL6ST, KIF20A, MAT2B, MEIS2, MYLK,
NAV2, PDLIM5, PEG10, RGS4, RNH1, RPS27L, SDC1, TCF4, TCF7L1, TMT1A, TXNIP, XPO7, ZFP36L1
